moracizine-6000
Homo sapiens, Enrichr library Old CMAP

Set type: genes differentially expressed after treatment with a drug or compound
Resource: http://www.broadinstitute.org/cmap/

Up-regulated or higher (100):
NTRK2, ZFPL1, APC, SERPINA5, MPP3, AKR1C4, PENK, CLDN1, LOC100134017, DPYSL4, APOM, MAPK7, UBE2I, CDC42BPA, PPARD, LOC390998, HTR1E, PLA2G4C, NDRG2, CFHR4, LZTS3, KIF1C, ZNF500, TMEM63A, ZNF423,
UBE2D4, EPX, TAPBP, PDK4, STK17B, NECTIN3, LOC100289109, ACRV1, AP2A2, PBX2, NUP214, TRIM21, PMEL, ADORA1, CASP4, PER3, DIXDC1, WDR33, ATAT1, XIAP, UPF3A, NPR1, IL17RC, INPP5K, CNTLN,
DTNA, POPDC3, ADAM22, HCG4, GAL, CCDC71, PHF20L1, TMPRSS15, GNG7, YY2, ZNF205-AS1, LILRB3, C1QTNF3, NEB, FGF18, RAB6A, SLC35D1, PLAUR, PRSS53, TP53I11, AFDN, EIF2S2, KCNIP1, TMC6, ASIC4,
RASA3, DZANK1, RGS14, IRF2BP1, ZNF318, RELN, DNAJB5, SRC, RNF122, CDC25C, TRD, CNPY4, RUNX1, CDHR2, CDH11, DCBLD2, ZNF235, A1CF, PECAM1, EDN1, DSTYK, H4C1, MAN2A2, EPHB2, GSTT4

Down-regulated or lower (100):
ABLIM3, ADAM23, ARHGDIB, ASPHD1, BBS7, BFSP1, C14orf93, CARTPT, CBX4, CCDC85C, CD83, CENPO, CISH, CLK1, CNGB3, CNNM1, CSF1R, CUL9, CXXC4, CYP2W1, DGAT1, DOCK4, EMSY, ERN2, FADS2,
FAM120C, FCHO1, FGF23, FGL1, FILIP1L, GSTA4, GTF2A1, GUCY1B2, H2BC15, HINFP, HOXC10, HOXD11, HYI, IL1RAPL2, INPP5J, IQSEC2, IRF9, ITGA3, KLC2, LAMA3, LOC100287025, LPAR3, LRP5L, LTC4S, MAST3,
MBTD1, MMP15, MOK, MRM1, MTCL1, MYL5, NAG18, NDE1, NDRG4, NES, NOD1, NXPH4, OPRPN, PIP5K1C, PLEKHG6, POLL, PRF1, PRKX, PTPRS, RAMP1, RASSF1, RNPEPL1, RPH3AL, RTL10, SGTA,
SLC12A9, SLC16A10, SLC67A1-AS, SLC6A14, SPAG4, SPINK5, SPSB1, SUN2, TAGLN3, TANC2, THBS3, TLN1, TLR5, TPRA1, TUBA3C, VCPIP1, VNN2, YEATS2, ZCWPW1, ZFP37, ZMAT5, ZNF365, ZNF574, ZNF711, ZSCAN5A
